Set: CPC006 AGS 6H-BRD-K64642496-40.0
Species: Homo sapiens
Database: Enrichr library LINCS L1000 Chem Pert
Set type: genes differentially expressed after treatment with a drug or compound
Resource: https://clue.io/

Up-regulated or higher (113):
- AAK1 (AP2 associated kinase 1)
- ABCA5 (ATP binding cassette subfamily A member 5)
- ACTB (actin beta)
- ADAM28 (ADAM metallopeptidase domain 28)
- ADCY2 (adenylate cyclase 2)
- ADH5 (alcohol dehydrogenase 5 (class III), chi polypeptide)
- AGL (amylo-alpha-1,6-glucosidase and 4-alpha-glucanotransferase)
- AK2 (adenylate kinase 2)
- AKAP13 (A-kinase anchoring protein 13)
- ALMS1 (ALMS1 centrosome and basal body associated protein)
- APEH (acylaminoacyl-peptide hydrolase)
- APLNR (apelin receptor)
- APOBEC3A (apolipoprotein B mRNA editing enzyme catalytic subunit 3A)
- APOL3 (apolipoprotein L3)
- APOL5 (apolipoprotein L5)
- ARHGEF6 (Rac/Cdc42 guanine nucleotide exchange factor 6)
- ARPC2 (actin related protein 2/3 complex subunit 2)
- ASMTL (acetylserotonin O-methyltransferase like)
- ASPN (asporin)
- ASRGL1 (asparaginase and isoaspartyl peptidase 1)
- ATP6V0C (ATPase H+ transporting V0 subunit c)
- ATP6V1C1 (ATPase H+ transporting V1 subunit C1)
- ATP9A (ATPase phospholipid transporting 9A)
- BBIP1 (BBSome interacting protein 1)
- BEND5 (BEN domain containing 5)
- C11ORF48
- C2CD5 (C2 calcium dependent domain containing 5)
- C5 (complement C5)
- CA14 (carbonic anhydrase 14)
- CASP10 (caspase 10)
- CBLL1 (Cbl proto-oncogene like 1)
- CCDC91 (coiled-coil domain containing 91)
- CDHR1 (cadherin related family member 1)
- CENPN (centromere protein N)
- CFH (complement factor H)
- CHST5 (carbohydrate sulfotransferase 5)
- CLEC4A (C-type lectin domain family 4 member A)
- CLN5 (CLN5 lysosomal BMP synthase)
- CLPP (caseinolytic mitochondrial matrix peptidase proteolytic subunit)
- CMAS (cytidine monophosphate N-acetylneuraminic acid synthetase)
- CMPK1 (cytidine/uridine monophosphate kinase 1)
- CNOT3 (CCR4-NOT transcription complex subunit 3)
- CNOT6 (CCR4-NOT transcription complex subunit 6)
- CNOT8 (CCR4-NOT transcription complex subunit 8)
- COL8A2 (collagen type VIII alpha 2 chain)
- COQ8A (coenzyme Q8A)
- CPED1 (cadherin like and PC-esterase domain containing 1)
- CPNE3 (copine 3)
- CRTC3 (CREB regulated transcription coactivator 3)
- CRY2 (cryptochrome circadian regulator 2)
- CRYGA (crystallin gamma A)
- CTNS (cystinosin, lysosomal cystine transporter)
- DBP (D-box binding PAR bZIP transcription factor)
- DLEC1 (DLEC1 cilia and flagella associated protein)
- DNTTIP2 (deoxynucleotidyltransferase terminal interacting protein 2)
- DRD2 (dopamine receptor D2)
- DYNC2LI1 (dynein cytoplasmic 2 light intermediate chain 1)
- DYRK1A (dual specificity tyrosine phosphorylation regulated kinase 1A)
- EAF2 (ELL associated factor 2)
- EDA2R (ectodysplasin A2 receptor)
- EID1 (EP300 interacting inhibitor of differentiation 1)
- EIF1AX (eukaryotic translation initiation factor 1A X-linked)
- EIF4B (eukaryotic translation initiation factor 4B)
- EIF6 (eukaryotic translation initiation factor 6)
- EPAS1 (endothelial PAS domain protein 1)
- EPHA3 (EPH receptor A3)
- EPOR (erythropoietin receptor)
- ERLIN1 (ER lipid raft associated 1)
- FADS1 (fatty acid desaturase 1)
- FAM13C (family with sequence similarity 13 member C)
- FAM234B (family with sequence similarity 234 member B)
- FGA (fibrinogen alpha chain)
- FLNA (filamin A)
- FOXD2 (forkhead box D2)
- FUBP1 (far upstream element binding protein 1)
- GAR1 (GAR1 ribonucleoprotein)
- GPI (glucose-6-phosphate isomerase)
- GRID2 (glutamate ionotropic receptor delta type subunit 2)
- HACD3 (3-hydroxyacyl-CoA dehydratase 3)
- HDC (histidine decarboxylase)
- HEY1 (hes related family bHLH transcription factor with YRPW motif 1)
- IFI44L (interferon induced protein 44 like)
- IFNA2 (interferon alpha 2)
- IGF1R (insulin like growth factor 1 receptor)
- ITGA5 (integrin subunit alpha 5)
- ITGA6 (integrin subunit alpha 6)
- ITGA8 (integrin subunit alpha 8)
- KCNJ12 (potassium inwardly rectifying channel subfamily J member 12)
- KIF5C (kinesin family member 5C)
- LOX (lysyl oxidase)
- LSM14A (LSM14A mRNA processing body assembly factor)
- MFNG (MFNG O-fucosylpeptide 3-beta-N-acetylglucosaminyltransferase)
- NMT1 (N-myristoyltransferase 1)
- NR3C1 (nuclear receptor subfamily 3 group C member 1)
- NR3C2 (nuclear receptor subfamily 3 group C member 2)
- OPLAH (5-oxoprolinase, ATP-hydrolysing)
- PDE6G (phosphodiesterase 6G)
- PLXND1 (plexin D1)
- PRKAG2 (protein kinase AMP-activated non-catalytic subunit gamma 2)
- PSORS1C2 (psoriasis susceptibility 1 candidate 2)
- QTGAL (queuosine-tRNA galactosyltransferase)
- RRN3 (RNA polymerase I transcription factor RRN3)
- RRP8 (ribosomal RNA processing 8)
- SGF29 (SAGA complex associated factor 29)
- SLC25A4 (solute carrier family 25 member 4)
- SLC27A3 (solute carrier family 27 member 3)
- STAMBP (STAM binding protein)
- STX1A (syntaxin 1A)
- WASHC3 (WASH complex subunit 3)
- ZNF821 (zinc finger protein 821)
- ZSCAN5A (zinc finger and SCAN domain containing 5A)
- ZSWIM1 (zinc finger SWIM-type containing 1)
- ZWILCH (zwilch kinetochore protein)

Down-regulated or lower (50):
ABHD2, ACAA2, ACO2, ADAR, ADRB3, AGTR2, AKIRIN2-AS1, AKR1A1, ALDH1B1, ATRX, AVEN, BDH2, BPESC1, C6orf62, CACYBP, CALU, CARS2, CCZ1, COPZ1, DCAF6, EGFR, EHD2, ERBB2, GNA15, GPR88,
GZMK, H2BC21, HAVCR1, HNF4A, HSPA8, IFT74, KATNA1, KIF22, LHX1, LMX1B, MOCS2, MPP3, NOX4, NR4A3, PBX1, PCLAF, PMEPA1, PPWD1, PRPF18, PSG6, RADX, SEC63, TOX4, UBE3C, ZNF10
